# L-Thyroxine (sodium salt pentahydrate)_NCI-H2122

Organism: Homo sapiens
Source: Harmonizome dataset Tahoe Therapeutics Tahoe 100M Perturbation Atlas
Set type: drug perturbation
Association: gene-drug perturbation associations by differential expression of gene following drug perturbation
Measurement: gene expression by RNA-seq

L-Thyroxine (sodium salt pentahydrate) perturbation in NCI-H2122 cell line (Tahoe Therapeutics)

Increased expression (100):
HERC4, DSCAM, HSP90AA1, SEMA3C, ERC2, IFIH1, PTMA, NPEPPS, RIGI, GULP1, RSAD2, KYNU, ZNF292, ERO1A, CD55, CSNK1A1, NDRG1, GRHL1, TOP1, PELI1, UBE2D3, EIF4A3, LMO7, SMOC1, NR3C1,
ZMYND8, GRB10, SLC38A1, DDX60, SGMS2, GPBP1, APP, GSK3B, AFF4, B3GALNT2, GPCPD1, TXNRD1, NPTN, B2M, HSP90AB1, GAPDH, PABPC1, HIVEP2, PTK2, OXSR1, MGAT5, WWC1, NFAT5, CSTB, RAB7A,
COLEC11, HSPA8, DHX9, HSPD1, KDM3A, ASH1L, BTBD9, HSPH1, KDM6A, MKLN1, PMAIP1, PPP1R15A, PUM2, RAB8B, SPNS2, DYRK1A, SCAF11, ETS2, HNRNPC, MAP2K1, SLC35F5, BIRC3, TNFAIP3, ISG15, PDE10A,
IFI44, MTUS1, BMAL2, FTL, MAP3K2, RPL37, UBC, PAFAH1B1, ABL2, QKI, OASL, CTNNA1, NCKAP1, HSP90B1, SCD, AGO2, OFD1, EIF1, TXNIP, JMJD1C, IFIT2, OGA, WAC, RNF103-CHMP3, TENT2

Decreased expression (100):
- PDE4D (phosphodiesterase 4D)
- CEMIP (cell migration inducing hyaluronidase 1)
- COL6A3 (collagen type VI alpha 3 chain)
- ADGRB3 (adhesion G protein-coupled receptor B3)
- NALF1 (NALCN channel auxiliary factor 1)
- SAMD4A (sterile alpha motif domain containing 4A)
- AGAP1 (ArfGAP with GTPase domain, ankyrin repeat and PH domain 1)
- MAML2 (mastermind like transcriptional coactivator 2)
- SLC24A3 (solute carrier family 24 member 3)
- MMP1 (matrix metallopeptidase 1)
- ATP2C2 (ATPase secretory pathway Ca2+ transporting 2)
- ASPH (aspartate beta-hydroxylase)
- EXT1 (exostosin glycosyltransferase 1)
- BRIP1 (BRCA1 interacting DNA helicase 1)
- MMAB (metabolism of cobalamin associated B)
- ASAP1 (ArfGAP with SH3 domain, ankyrin repeat and PH domain 1)
- RUNX1 (RUNX family transcription factor 1)
- SHB (SH2 domain containing adaptor protein B)
- PDE3A (phosphodiesterase 3A)
- MAML3 (mastermind like transcriptional coactivator 3)
- PITPNC1 (phosphatidylinositol transfer protein cytoplasmic 1)
- ABI3BP (ABI family member 3 binding protein)
- CEACAM5 (CEA cell adhesion molecule 5)
- RBM47 (RNA binding motif protein 47)
- PLOD2 (procollagen-lysine,2-oxoglutarate 5-dioxygenase 2)
- IMMP2L (inner mitochondrial membrane peptidase subunit 2)
- AHNAK (AHNAK nucleoprotein)
- FRMD5 (FERM domain containing 5)
- VMP1 (vacuole membrane protein 1)
- SACK1A (scaffolding CK1 anchoring protein A)
- ZSWIM6 (zinc finger SWIM-type containing 6)
- TRPS1 (transcriptional repressor GATA binding 1)
- HOMER1 (homer scaffold protein 1)
- ARHGAP32 (Rho GTPase activating protein 32)
- FTH1 (ferritin heavy chain 1)
- ANTXR2 (ANTXR cell adhesion molecule 2)
- DHRSX (dehydrogenase/reductase X-linked)
- KDM4C (lysine demethylase 4C)
- HMGA2 (high mobility group AT-hook 2)
- HPCAL1 (hippocalcin like 1)
- ADAMTS6 (ADAM metallopeptidase with thrombospondin type 1 motif 6)
- HIPK2 (homeodomain interacting protein kinase 2)
- MICAL2 (microtubule associated monooxygenase, calponin and LIM domain containing 2)
- TRIO (trio Rho guanine nucleotide exchange factor)
- PDIA3 (protein disulfide isomerase family A member 3)
- ABCG1 (ATP binding cassette subfamily G member 1)
- FER (FER tyrosine kinase)
- CA12 (carbonic anhydrase 12)
- SIPA1L1 (signal induced proliferation associated 1 like 1)
- MUC16 (mucin 16, cell surface associated)
- IGFBP3 (insulin like growth factor binding protein 3)
- SLC5A3 (solute carrier family 5 member 3)
- FN1 (fibronectin 1)
- EFNA5 (ephrin A5)
- STAT6 (signal transducer and activator of transcription 6)
- RAB31 (RAB31, member RAS oncogene family)
- GLIS3 (GLIS family zinc finger 3)
- ZBTB20 (zinc finger and BTB domain containing 20)
- DOCK5 (dedicator of cytokinesis 5)
- MAN2A1 (mannosidase alpha class 2A member 1)
- GLS2 (glutaminase 2)
- SEPTIN10 (septin 10)
- SOD2 (superoxide dismutase 2)
- BAIAP2L1 (BAR/IMD domain containing adaptor protein 2 like 1)
- FNDC3B (fibronectin type III domain containing 3B)
- CD44 (CD44 molecule (IN blood group))
- MYO1E (myosin IE)
- ITGB1 (integrin subunit beta 1)
- SPTBN1 (spectrin beta, non-erythrocytic 1)
- TANC2 (tetratricopeptide repeat, ankyrin repeat and coiled-coil containing 2)
- ACTG1 (actin gamma 1)
- NAMPT (nicotinamide phosphoribosyltransferase)
- TPR (translocated promoter region, nuclear basket protein)
- PTPRM (protein tyrosine phosphatase receptor type M)
- HDLBP (high density lipoprotein binding protein)
- ELL2 (elongation factor for RNA polymerase II 2)
- TAS2R14 (taste 2 receptor member 14)
- GCLC (glutamate-cysteine ligase catalytic subunit)
- DIAPH2 (diaphanous related formin 2)
- TNFAIP8 (TNF alpha induced protein 8)
- FLNB (filamin B)
- RASA2 (RAS p21 protein activator 2)
- CUX1 (cut like homeobox 1)
- CYTH1 (cytohesin 1)
- PFKFB4 (6-phosphofructo-2-kinase/fructose-2,6-biphosphatase 4)
- TMTC2 (transmembrane O-mannosyltransferase targeting cadherins 2)
- SBF2 (SET binding factor 2)
- INTS6 (integrator complex subunit 6)
- IGF2BP3 (insulin like growth factor 2 mRNA binding protein 3)
- NABP1 (nucleic acid binding protein 1)
- MAST4 (microtubule associated serine/threonine kinase family member 4)
- SND1 (staphylococcal nuclease and tudor domain containing 1)
- KTN1 (kinectin 1)
- GFPT1 (glutamine--fructose-6-phosphate transaminase 1)
- CCNY (cyclin Y)
- AKAP12 (A-kinase anchoring protein 12)
- PSD3 (pleckstrin and Sec7 domain containing 3)
- TPM4 (tropomyosin 4)
- MAP3K20 (mitogen-activated protein kinase kinase kinase 20)
- MAP4 (microtubule associated protein 4)
